ROLIPRAM
Homo sapiens, PTMsigDB

Category: sites that change under a drug in P100 assays

Proteins with sites that go up (91):
- ACIN1 (apoptotic chromatin condensation inducer 1): S838 up; S710 up
- AFAP1L1 (actin filament associated protein 1 like 1): S747 up
- AHNAK (AHNAK nucleoprotein): S5763 up
- AKAP12 (A-kinase anchoring protein 12): S887 up
- ARHGAP35 (Rho GTPase activating protein 35): S589 up
- ARHGEF12 (Rho guanine nucleotide exchange factor 12): T736 up
- ATG4C (autophagy related 4C cysteine peptidase): S451 up
- BAD (BCL2 associated agonist of cell death): S99 up
- C8orf33 (chromosome 8 open reading frame 33): T19 up
- CAD (carbamoyl-phosphate synthetase 2, aspartate transcarbamylase, and dihydroorotase): S1406 up
- CALD1 (caldesmon 1): S759 up
- CARHSP1 (calcium regulated heat stable protein 1): S30 up
- CCDC8 (coiled-coil domain containing 8 subunit of 3M complex): S142 up
- CDK11B (cyclin dependent kinase 11B): S713 up
- CEP131 (centrosomal protein 131): S78 up
- CEP170 (centrosomal protein 170): S1165 up; S359 up
- CEP43 (centrosomal protein 43): S160 up
- CHAMP1 (chromosome alignment maintaining phosphoprotein 1): S214 up
- CNOT12 (CCR4-NOT transcription complex subunit 12): S672 up
- CPEB2 (cytoplasmic polyadenylation element binding protein 2): S89 up
- CTNNB1 (catenin beta 1): S552 up
- DCAF1 (DDB1 and CUL4 associated factor 1): S1000 up
- DDX46 (DEAD-box helicase 46): S804 up
- DNMT1 (DNA methyltransferase 1): S143 up
- DOCK7 (dedicator of cytokinesis 7): S888 up
- DSTN (destrin, actin depolymerizing factor): S3 up
- ENAH (ENAH actin regulator): S508 up; S508 up
- ENSA (endosulfine alpha): S83 up
- ERC1 (ELKS/RAB6-interacting/CAST family member 1): S21 up
- FAM76B (family with sequence similarity 76 member B): S193 up
- FBL (fibrillarin rRNA 2'-O-methyltransferase): S124 up
- FRMD4A (FERM domain containing 4A): S694 up
- GFPT1 (glutamine--fructose-6-phosphate transaminase 1): S261 up
- HNRNPK (heterogeneous nuclear ribonucleoprotein K): S216 up
- HSPB1 (heat shock protein family B (small) member 1): S15 up
- ID2 (inhibitor of DNA binding 2): S14 up
- ILF3 (interleukin enhancer binding factor 3): S382 up
- INPP5F (inositol polyphosphate-5-phosphatase F): S123 up
- IRS2 (insulin receptor substrate 2): S1174 up
- JPT1 (Jupiter microtubule associated homolog 1): S31 up
- KALRN (kalirin RhoGEF kinase): S1773 up
- MAP2K2 (mitogen-activated protein kinase kinase 2): T394 up
- MAP4 (microtubule associated protein 4): S806 up
- MAP4K4 (mitogen-activated protein kinase kinase kinase kinase 4): S830 up
- MAPRE1 (microtubule associated protein RP/EB family member 1): S155 up
- METTL14 (methyltransferase 14, N6-adenosine-methyltransferase non-catalytic subunit): S399 up
- MKI67 (marker of proliferation Ki-67): S1937 up
- MLF2 (myeloid leukemia factor 2): S238 up
- MTDH (metadherin): S298 up
- MTMR14 (myotubularin related protein 14): S415 up
- NOL7 (nucleolar protein 7): S133 up
- NUMA1 (nuclear mitotic apparatus protein 1): S1969 up
- PAK2 (p21 (RAC1) activated kinase 2): S141 up
- PAPOLG (poly(A) polymerase gamma): S708 up
- PARN (poly(A)-specific ribonuclease): S557 up
- PFKFB2 (6-phosphofructo-2-kinase/fructose-2,6-biphosphatase 2): S466 up
- PHACTR2 (phosphatase and actin regulator 2): S560 up
- PHLDB1 (pleckstrin homology like domain family B member 1): S563 up
- PLEC (plectin): S4386 up; S4626 up
- PLEKHA5 (pleckstrin homology domain containing A5): S855 up
- PWP1 (PWP1 homolog, endonuclein): S485 up
- RNF20 (ring finger protein 20): S138 up
- RPLP1 (ribosomal protein lateral stalk subunit P1): S104 up
- RTKN (rhotekin): S106 up
- SALL2 (spalt like transcription factor 2): S684 up
- SENP1 (SUMO specific peptidase 1): S157 up
- SEPTIN7 (septin 7): T332 up; T426 up
- SF1 (splicing factor 1): S80 up; S82 up
- SH2D3A (SH2 domain containing 3A): S145 up
- SHROOM4 (shroom family member 4): S664 up
- SIN3A (SIN3 transcription regulator family member A): S10 up
- SLC39A11 (solute carrier family 39 member 11): S125 up
- SLTM (SAFB like transcription modulator): S553 up
- SRRM1 (serine and arginine repetitive matrix 1): S694 up
- SRRM2 (serine/arginine repetitive matrix 2): T2409 up
- SRSF4 (serine and arginine rich splicing factor 4): S448 up
- TEAD2 (TEA domain transcription factor 2): S260 up
- TJP1 (tight junction protein 1): S329 up
- TMSB10 (thymosin beta 10): S12 up
- TNRC18 (trinucleotide repeat containing 18): S1579 up
- TNS1 (tensin 1): S915 up
- TPD52L2 (TPD52 like 2): S166 up
- TRIO (trio Rho guanine nucleotide exchange factor): S1779 up
- UFD1 (ubiquitin recognition factor in ER associated degradation 1): S299 up
- UQCRC1 (ubiquinol-cytochrome c reductase core protein 1): S212 up
- USP19 (ubiquitin specific peptidase 19): S183 up
- USP5 (ubiquitin specific peptidase 5): S783 up
- VIM (vimentin): S42 up; S430 up; S459 up
- ZC3H18 (zinc finger CCCH-type containing 18): S534 up
- ZNF318 (zinc finger protein 318): S1896 up
- ZNF462 (zinc finger protein 462): T1008 up

Proteins with sites that go down (58):
- DPYSL3 (dihydropyrimidinase like 3): T509 down
- PARVB (parvin beta): S7 down
- SFPQ (splicing factor proline and glutamine rich): T687 down
- KPNA6 (karyopherin subunit alpha 6): S6 down
- ADD1 (adducin 1): S12 down; S465 down
- U2AF2 (U2 small nuclear RNA auxiliary factor 2): S2 down
- LMO7 (LIM domain 7): S246 down
- MTCL1 (microtubule crosslinking factor 1): S1730 down
- TBC1D10B (TBC1 domain family member 10B): T148 down
- DBNL (drebrin like): S275 down
- PHLDA2 (pleckstrin homology like domain family A member 2): S42 down
- BRIP1 (BRCA1 interacting DNA helicase 1): S206 down
- NOP58 (NOP58 ribonucleoprotein): S514 down
- EIF3J (eukaryotic translation initiation factor 3 subunit J): T109 down
- HIRIP3 (HIRA interacting protein 3): S227 down
- CENPT (centromere protein T): S47 down
- NDRG1 (N-myc downstream regulated 1): S330 down
- BCAS3 (BCAS3 microtubule associated cell migration factor): S570 down
- PBK (PDZ binding kinase): T9 down
- MARCKS (myristoylated alanine rich protein kinase C substrate): S170 down
- SMG7 (SMG7 nonsense mediated mRNA decay factor): S781 down
- ABCF1 (ATP binding cassette subfamily F member 1): S166 down
- ADD3 (adducin 3): S681 down
- P12763: S323 down
- MAP1B (microtubule associated protein 1B): S1779 down
- PPP1R11 (protein phosphatase 1 regulatory inhibitor subunit 11): S77 down
- RAPGEF6 (Rap guanine nucleotide exchange factor 6): S1494 down
- BAIAP2L1 (BAR/IMD domain containing adaptor protein 2 like 1): S281 down
- ALS2 (alsin Rho guanine nucleotide exchange factor ALS2): S466 down
- SLAIN2 (SLAIN family member 2): S377 down
- WASHC2A (WASH complex subunit 2A): S498 down
- MAPKAPK5 (MAPK activated protein kinase 5): T368 down
- CSPP1 (centrosome and spindle pole associated protein 1): S459 down
- CCNL1 (cyclin L1): S374 down
- LARP1B (La ribonucleoprotein 1B): S60 down
- SMARCA4 (SWI/SNF related BAF chromatin remodeling complex subunit ATPase 4): S1417 down
- CSNK1E (casein kinase 1 epsilon): S323 down
- SRSF11 (serine and arginine rich splicing factor 11): S456 down
- MTUS1 (microtubule associated scaffold protein 1): S1268 down
- RSF1 (remodeling and spacing factor 1): S570 down
- SCRIB (scribble planar cell polarity protein): S1486 down
- LIG3 (DNA ligase 3): S210 down
- CCNYL1 (cyclin Y like 1): S95 down
- RSL1D1 (ribosomal L1 domain containing 1): T476 down; S427 down
- LARP1 (La ribonucleoprotein 1, translational regulator): S517 down; S548 down
- TBC1D5 (TBC1 domain family member 5): S554 down
- FOXK1 (forkhead box K1): S445 down
- CHAF1A (chromatin assembly factor 1 subunit A): T259 down
- HNRNPA3 (heterogeneous nuclear ribonucleoprotein A3): S14 down
- SH3BP1 (SH3 domain binding protein 1): S550 down
- ABLIM3 (actin binding LIM protein family member 3): S503 down
- CDC25B (cell division cycle 25B): S160 down
- PPP6R2 (protein phosphatase 6 regulatory subunit 2): S771 down
- MAP3K2 (mitogen-activated protein kinase kinase kinase 2): S153 down
- RPS6KA3 (ribosomal protein S6 kinase A3): S715 down
- NPM1 (nucleophosmin 1): T237 down
- SYNPO (synaptopodin): S784 down
- PML (PML nuclear body scaffold): S505 down

Proteins with sites that go both ways (2):
- ANAPC1 (anaphase promoting complex subunit 1): S355 down; S688 up
- LASP1 (LIM and SH3 protein 1): T68 down; S146 up
